Organism: Homo sapiens
Source: Harmonizome dataset Tahoe Therapeutics Tahoe 100M Perturbation Atlas
Set type: drug perturbation
Association: gene-drug perturbation associations by differential expression of gene following drug perturbation
Measurement: gene expression by RNA-seq

Increased expression (100):
- HSP90AB1 (heat shock protein 90 alpha family class B member 1)
- ANXA1 (annexin A1)
- EEF2 (eukaryotic translation elongation factor 2)
- HNRNPA1 (heterogeneous nuclear ribonucleoprotein A1)
- DST (dystonin)
- ERRFI1 (ERBB receptor feedback inhibitor 1)
- ASPH (aspartate beta-hydroxylase)
- AREG (amphiregulin)
- ITGB1 (integrin subunit beta 1)
- SPATS2 (spermatogenesis associated serine rich 2)
- CSNK1A1 (casein kinase 1 alpha 1)
- HSPA9 (heat shock protein family A (Hsp70) member 9)
- ENO1 (enolase 1)
- PGK1 (phosphoglycerate kinase 1)
- ALDH1A1 (aldehyde dehydrogenase 1 family member A1)
- NPM1 (nucleophosmin 1)
- KIF5B (kinesin family member 5B)
- PTGES3 (prostaglandin E synthase 3)
- SET (SET nuclear proto-oncogene)
- TPM3 (tropomyosin 3)
- EIF4G1 (eukaryotic translation initiation factor 4 gamma 1)
- PDIA6 (protein disulfide isomerase family A member 6)
- PCBP2 (poly(rC) binding protein 2)
- SFTPA2 (surfactant protein A2)
- TXNRD1 (thioredoxin reductase 1)
- EHBP1 (EH domain binding protein 1)
- HNRNPU (heterogeneous nuclear ribonucleoprotein U)
- WNK1 (WNK lysine deficient protein kinase 1)
- EEF1A1 (eukaryotic translation elongation factor 1 alpha 1)
- P4HA1 (prolyl 4-hydroxylase subunit alpha 1)
- BIRC6 (baculoviral IAP repeat containing 6)
- RAB6A (RAB6A, member RAS oncogene family)
- KDM3A (lysine demethylase 3A)
- KPNB1 (karyopherin subunit beta 1)
- HNRNPA2B1 (heterogeneous nuclear ribonucleoprotein A2/B1)
- XPO1 (exportin 1)
- CALR (calreticulin)
- HSPD1 (heat shock protein family D (Hsp60) member 1)
- SMYD3 (SET and MYND domain containing 3)
- MCL1 (MCL1 apoptosis regulator, BCL2 family member)
- USP9X (ubiquitin specific peptidase 9 X-linked)
- MMP12 (matrix metallopeptidase 12)
- NAP1L1 (nucleosome assembly protein 1 like 1)
- DNAJC5 (DnaJ heat shock protein family (Hsp40) member C5)
- USP34 (ubiquitin specific peptidase 34)
- CPOX (coproporphyrinogen oxidase)
- UAP1 (UDP-N-acetylglucosamine pyrophosphorylase 1)
- YEATS2 (YEATS domain containing 2)
- HERC4 (HECT and RLD domain containing E3 ubiquitin protein ligase 4)
- PUM2 (pumilio RNA binding family member 2)
- RPL3 (ribosomal protein L3)
- EPRS1 (glutamyl-prolyl-tRNA synthetase 1)
- HSP90B1 (heat shock protein 90 beta family member 1)
- ZBTB20 (zinc finger and BTB domain containing 20)
- HSPA8 (heat shock protein family A (Hsp70) member 8)
- SPTBN1 (spectrin beta, non-erythrocytic 1)
- LDHA (lactate dehydrogenase A)
- HSPA4 (heat shock protein family A (Hsp70) member 4)
- SBNO1 (strawberry notch homolog 1)
- TAF15 (TATA-box binding protein associated factor 15)
- RERE (arginine-glutamic acid dipeptide repeats)
- MYH9 (myosin heavy chain 9)
- DSPP (dentin sialophosphoprotein)
- VIM (vimentin)
- XPOT (exportin for tRNA)
- TNPO1 (transportin 1)
- SERPINB2 (serpin family B member 2)
- REV3L (REV3 like, DNA directed polymerase zeta catalytic subunit)
- MED13L (mediator complex subunit 13L)
- BNIP3L (BCL2 interacting protein 3 like)
- IPO7 (importin 7)
- NEBL (nebulette)
- PSMD11 (proteasome 26S subunit, non-ATPase 11)
- TPR (translocated promoter region, nuclear basket protein)
- SF3B2 (splicing factor 3b subunit 2)
- PABPC1 (poly(A) binding protein cytoplasmic 1)
- FBXO11 (F-box protein 11)
- EIF4B (eukaryotic translation initiation factor 4B)
- NIPBL (NIPBL cohesin loading factor)
- CLDND1 (claudin domain containing 1)
- NFE2L1 (NFE2 like bZIP transcription factor 1)
- PTP4A2 (protein tyrosine phosphatase 4A2)
- ERC1 (ELKS/RAB6-interacting/CAST family member 1)
- IL6ST (interleukin 6 cytokine family signal transducer)
- USP53 (ubiquitin specific peptidase 53)
- CRIM1 (cysteine rich transmembrane BMP regulator 1)
- RRM2 (ribonucleotide reductase regulatory subunit M2)
- SPAG9 (sperm associated antigen 9)
- PJA2 (praja ring finger ubiquitin ligase 2)
- CEP350 (centrosomal protein 350)
- ANKRD36 (ankyrin repeat domain 36)
- NUP58 (nucleoporin 58)
- NCKAP1 (NCK associated protein 1)
- YME1L1 (YME1 like 1 ATPase)
- DCBLD2 (discoidin, CUB and LCCL domain containing 2)
- ZMYM2 (zinc finger MYM-type containing 2)
- AKT3 (AKT serine/threonine kinase 3)
- CCNL1 (cyclin L1)
- BIRC2 (baculoviral IAP repeat containing 2)
- ADAM17 (ADAM metallopeptidase domain 17)

Decreased expression (100):
GAPDH, TMSB10, SEMA3A, ACTG1, RPS6, FTL, CELF2, PDE4D, POTEF, RPL19, CNRIP1, CCND1, RPL28, DLC1, RPS23, RPS15, RPLP1, TUBA1B, CCN2, RPLP0, RPS19, RPLP2, LRRTM4, ZNF804A, SMURF2,
AHNAK, RPL9, RPS16, RPL35A, HMGA1, RPS21, RPS29, KLF6, RPS5, RPS24, NLGN1, CENPE, RPS20, TBCA, RPS14, RPL27, ATP5F1B, HSPB1, RPS8, RPL5, RPL12, TUBB, HMGB1, BIRC3, TRMT112,
RPL34, RPS10, RIMS2, DHX36, RPS4X, RPL38, DDX5, RTN4, SEMA3C, PCDH7, RPS13, CDK6, SYT1, PPDPF, SCLT1, RPS11, TEAD1, CHCHD2, ATP5F1E, UQCRQ, TAF1D, RPL36, FUS, RASAL2, EGR1,
GNAS, S100A10, MAP1B, VDAC1, RPL35, YAP1, WDR45B, ASPM, CMSS1, DIAPH3, RPL13A, LOC102724023, TGM2, MYPN, BTG3, GNB1, ROBO2, BRAF, NCEH1, TUBB6, CBX3, CEP112, STARD4, ITGBL1, RAN

Set: Ataluren_A-427
Ataluren perturbation in A-427 cell line (Tahoe Therapeutics)
